Set: TLK2 knockdown 96h A549
Species: Homo sapiens
Database: Enrichr library L1000 Kinase and GPCR Perturbations
Set type: genes differentially expressed after knockdown, knockout, mutation or overexpression of the named gene
Resource: https://clue.io/

Up-regulated or higher (300):
URB1, ALLC, GH2, AFAP1, AFF1, KIF5C, CNNM2, MON2, DZIP3, INSL6, PIK3C3, KCND1, RPS20, VAX2, CASS4, FRMD4B, ZKSCAN4, PCDHA2, SLC38A12, NR1I2, OR7A10, INTS9, ZNF440, EXOC7, PRKN,
SYNJ2BP, ZNF335, SNX29, FGD1, TAOK2, CMKLR2, SCN10A, LPAR4, CACNA1G, CYP2R1, GOLGA8G, OXCT1, SUPT7L, GUF1, LOC100507164, ZNF45, SHOX, TP73, SLC35A2, RBPJL, APC, BDKRB2, GCC1, BTBD18, ASB1,
SSTR4, RAD17, MADD, GRM4, HTT, LIMK2, DLL3, NKX2-5, DOP1A, TBC1D29P, CBLB, ONECUT1, MED13L, KRTAP1-1, HTR6, GTF3C1, HSD17B10, SPR, CHPF2, SP3P, IL2, PHF20L1, VPS33B, PCSK7, TRPC7,
ZC4H2, DAXX, PRDM16, ST3GAL2, GON4L, TRPC4AP, MUSK, ZNF764, OR1E1, PSG4, PHF8, AANAT, PLCE1, CRYBA1, TFIP11, IL17A, CCDC87, SLC20A2, EVX1, TM7SF3, TOX, ERICH1, KIAA0319, CCDC33, CADM4,
MYT1, GIPR, NUFIP1, LRP1B, DNAJC28, CCDC28B, TEX13B, H3C3, GALR1, FOXD2, LRTM1, ELP1, ZHX3, SCIN, COQ8B, TGFBRAP1, HSPA4, LILRP2, FZD9, PLCD1, RRAGB, GATA2, MTMR8, PIK3R4, DOCK3,
PDZD7, MUC1, BTN2A2, NEUROG1, UMPS, AP3S2, CRX, PACRG, ROS1, IVD, GRK4, PDCD11, TMF1, NKX3-2, CYLC1, DCAF4, AMPD2, SYNRG, DGKG, ACHE, PRDM13, ADAMTSL2, CDX1, RUFY3, ASAP3,
CUZD1, RFC1, EIF4G3, FAM106A, LOC155060, MIEF1, NFE2L2, MLNR, LOC647070, TRPC2, ZNF556, KLHL20, SLC38A7, SLC4A5, LRP5L, MARK3, POU3F1, OSBPL7, KDM4D, COX10, RGS6, MKRN3, MPP2, RAB14, PIDD1,
HCCS, DDX25, ZNF778, CIRSR, BFSP1, MYEF2, MLN, DOCK9, ZFYVE26, TCAF1, ZNF587, ERCC5, IST1, NDUFS3, CHD4, RABEP2, ADRA1D, ADRA1A, NEU2, ZNF391, ZNF510, ZNF460, RBMXL2, CNR2, CDC14A,
EXTL2, KIDINS220, IDUA, FOXC2, KLF17P1, MAL, TSKS, GOLGA1, ARFGAP1, S100G, SFSWAP, FASTKD2, GPC1, DENND4A, OTUD4, CHRND, GTPBP1, ISG20L2, PCDHGA9, DGCR11, TRIM62, GLRA1, ZBTB7A, TRO, MAN2C1,
MYO7B, ZNF3, HMG20A, SLC25A44, SLC25A42, ATRX, ETV1, MTHFR, ZNF79, KIF3B, DDX42, SNX13, ATP1B4, KERA, CACNG5, COL19A1, ERC2-IT1, TDRD3, PCDHGA11, PAX3, IL3, ASMT, IL21R, KATNIP, CLN8,
AKAP4, HOXB8, SLC6A2, DDR1-DT, CYP26A1, C22orf31, GRIK3, KPTN, CDK5RAP1, TMC7, SPMAP2, RBFOX2, PCM1, WNT1, CADPS, MED24, KCNAB3, NXF2, RND2, NRDE2, AREL1, DLC1, MEAK7, BLCAP, PGS1,
TNKS2, CPS1-IT1, ZNF224, MAPKBP1, POU3F3, DCAF13, EXOC2, ZZEF1, CHRNA4, RAB3GAP2, ZNF23, CMTR1, SKIC3, ALDOC, GOSR1, GOLGB1, FETUB, POLR3E, OR2H1, HS2ST1, BBS9, PURG, CBFA2T2, MAPRE2, PSG1

Down-regulated or lower (300):
ULK2, SLC6A5, SPN, PAOX, SAP30, DCLRE1B, CROCCP3, LLPH, DKFZP434A062, ZMYM6, SHC3, ARPP19, CDH20, TCP10L, NECAB2, GABRQ, PTPRJ, TRMT9B, FSHR, TMEM238L, TRGV5, DLGAP2, ZNF197, TPPP, TBL1Y,
CD101, BRSK2, N4BP3, CCHCR1, GIT1, MSH6, TAAR2, CAMK2A, IRS4, OCLM, GPR45, H2BC11, KLHL35, EFCAB6, S100A6, ARHGAP1, TEDC2, RFX3, SLC24A1, XYLB, GRM3, YME1L1, CRHR1, NSL1, RDH8,
CBX8, GLRX3, H2BC13, RPS18, BRCA1, SMC4, SCN2B, FGF18, SGF29, H2AP, RPLP1, SENP6, NR6A1, NOS1, SSTR1, TFAP4, DRD4, ACAD10, FAM66D, JPH2, MMP17, H4C13, TRNAU1AP, SZRD1, MTMR12,
DEDD, BMP8A, SLC8A1, PCDHA5, CASP8AP2, RPL6, GFER, CABP1, LILRA5, RPS4X, IDI2-AS1, SLC25A40, DEF6, TEDAR, RPL21, RPL7A, CENPO, RNH1, CMKLR1, RPS3A, CDKL5, MBD2, PRO2012, DERA, RPL30,
RPS13, MYCNOS, RPL23A, TRHR, NPHP4, PDE4A, CDK1, MEFV, MTSS2, RPL27, ZNF639, CNKSR2, METTL5, GLE1, TPT1P8, OR7E24, KIF20B, LARGE1, VENTX, LILRB3, RPLP0, OGFR, LY6G5C, KHDRBS2, TOP3A,
ZSCAN2, QPCTL, PSMC3IP, SNX6, CENPI, DNAJC8, RBMY2FP, SMAD9, GLUD2, TUB, RPS24, HUNK, CDK2, RPL7, PPP2R5D, LMAN1L, PTGES3, KLF8, RASGRP2, USP22, H6PD, GPSM3, OTUD7B, RAB3D, KCNJ9,
TTC22, TJAP1, IGLV6-57, NUBP2, CYB5R4, P2RY6, DCAF15, CIITA, BRCA2, H4C2, HECW1, H4C4, RPS6, TUBGCP2, FBXO24, PDPR, SPIN2A, SLC39A9, RPL10, ATF6B, TNFSF12, CLTA, TAS2R13, BUB1, PKD2L1,
SHBG, SSX7, ADAM5, KCNQ1DN, AP4S1, ABCD1, KALRN, SOS2, CCDC57, ERCC6L, OR6A2, KCNJ4, TRBV10-2, NEURL1, GLP1R, RPS23, ANXA2, SYT12, ZNF76, SLC22A2, C6orf47, PTPN18, S100A13, METTL25B, SLCO1A2,
TRADD, DDX28, ARK2N, SLC11A1, PRDM11, IFT25, PRKAA2, PICK1, RPS12, H2AC15, NRF1, H2AC17, AOC2, RPL14, C1orf35, CHAF1B, IL5RA, PAX9, KRT19P2, PKNOX1, SRF, PCDHGB5, ANP32CP, LILRA1, RAD51,
NEMP1, SIGLEC7, TRAIP, PTGDR2, FANCA, OR1F1, RPS29, RNF5, GRIP2, RPS27, MYBPC3, TMEM209, RPL32, H4C1, CDC5L, MKRN7P, MELK, KNTC1, SYDE1, LILRA6, PPP1R2, G6PC2, RPL41, THAP3, FAM76A,
CFAP410, NCAPH2, WIZ, GABRR2, DRICH1, WNT8B, TADA3, RPL39, RIN3, RPL9, AOC4P, LILRA2, MRPS2, CYP7B1, MOGAT2, RPSA, PLK4, HUWE1, KSR1, TBX6, ARSD, IGHG1, DTNB, HAT1, THRB,
HRH3, EEF1G, KRT8, LRRC37BP1, SFT2D2, RANBP1, EMC3, GGTLC2, GPN3, FGF22, CHRNA2, GAD2, TUBA8, DGCR5, DOC2A, RASSF8, CZIB, RPS3, H2BC3, CRELD1, AMOT, LOC100128640, DTYMK, NHEJ1, CYP2A7P1
